BRD-K33272502_DG-041_WSUDLCL2_6.0_h_40.0_um
Homo sapiens, Harmonizome dataset LINCS L1000 CMAP Signatures of Differentially Expressed Genes for Small Molecules

Set type: small molecule perturbation
Association: gene-small molecule associations by differential expression of gene following small molecule perturbation
Measurement: gene expression by L1000 assay

Increased expression (91):
ATF4, SGK1, FYN, PDE1A, SELL, WARS1, IFRD1, HERPUD1, QKI, NUPR1, 1060P11.3, JUND, GPNMB, IL1R2, POSTN, PLIN2, FABP1, DCTN3, MT2A, ANXA1, KRT7, DMBT1, DKK1, SAP30, CEBPG,
RARRES1, CBLB, TSC22D3, SCGB2A2, PEG10, ZMYND11, PCK2, PROS1, PPIB, SLC7A1, SLC1A4, ISG20, TLR4, LXN, IGLJ3, GDF15, TRIB3, MGP, SRSF7, SQOR, ATF5, CFD, CRYAB, NRN1, ITM2A,
DDIT4, MDFIC, XBP1, ALCAM, PCDH9, CXCL13, SARS1, PLAGL1, ZNF91, TBPL1, MT1X, HCAR3, HLA-DQA1, NIBAN1, EIF4EBP1, SGCE, PTGDS, LMCD1, PAPSS2, KCNJ2, IGFBP5, DDIT3, CTH, CEBPB, ASNS,
EMP1, CCL4, INPP1, AARS1, TM4SF1, MELK, C2, CXCL14, RGS2, EFS, TFPI, GARS1, NFIB, S100B, TOP2A, CBS

Decreased expression (48):
- KLF10 (KLF transcription factor 10)
- SIK1 (salt inducible kinase 1)
- PPP3CA (protein phosphatase 3 catalytic subunit alpha)
- MAP7 (microtubule associated protein 7)
- TFF1 (trefoil factor 1)
- RBM38 (RNA binding motif protein 38)
- TCFL5 (transcription factor like 5)
- TNFAIP2 (TNF alpha induced protein 2)
- FSTL1 (follistatin like 1)
- COG2 (component of oligomeric golgi complex 2)
- BNIP3 (BCL2 interacting protein 3)
- SMC1A (structural maintenance of chromosomes 1A)
- GSTM3 (glutathione S-transferase mu 3)
- ELP1 (elongator acetyltransferase complex subunit 1)
- DPYSL3 (dihydropyrimidinase like 3)
- TNS3 (tensin 3)
- PRDX2 (peroxiredoxin 2)
- CKB (creatine kinase B)
- SORD (sorbitol dehydrogenase)
- S100A12 (S100 calcium binding protein A12)
- MAP3K5 (mitogen-activated protein kinase kinase kinase 5)
- LRRC15 (leucine rich repeat containing 15)
- ADAM28 (ADAM metallopeptidase domain 28)
- SPON1 (spondin 1)
- CELSR1 (cadherin EGF LAG seven-pass G-type receptor 1)
- SCGB1A1 (secretoglobin family 1A member 1)
- NKX3-1 (NK3 homeobox 1)
- TCN1 (transcobalamin 1)
- FHOD3 (formin homology 2 domain containing 3)
- TNIP1 (TNFAIP3 interacting protein 1)
- PODXL (podocalyxin like)
- MMP10 (matrix metallopeptidase 10)
- BCL11A (BCL11 transcription factor A)
- ESR1 (estrogen receptor 1)
- DSE (dermatan sulfate epimerase)
- PXDN (peroxidasin)
- WNT5A (Wnt family member 5A)
- VCAN (versican)
- GALNT3 (polypeptide N-acetylgalactosaminyltransferase 3)
- LTF (lactotransferrin)
- TUBB4B (tubulin beta 4B class IVb)
- PAEP (progestagen associated endometrial protein)
- SLC6A8 (solute carrier family 6 member 8)
- SLC16A3 (solute carrier family 16 member 3)
- CDC25A (cell division cycle 25A)
- BAD (BCL2 associated agonist of cell death)
- CLIC4 (CLIC family member 4)
- TFF2 (trefoil factor 2)
